Organism: Rattus norvegicus
Source: Enrichr library DrugMatrix
Set type: genes differentially expressed in rat or human cells and tissues after a compound
Resource: https://ntp.niehs.nih.gov/drugmatrix/

Up-regulated or higher (295):
Rbbp7, Irf2bpl, Sparc, Hadh, Krt15, Eif3h, Ugp2, Lmcd1, Rpl10, Son, Odc1, Polr2g, Rbis, Ndufb11, H1f0, Nptxr, Ptcd3, Nomo1, B3galnt1, Rpp14, Hmga2, Gstm1, Rpl35a, Ndfip1, Pecr,
Zfand6, Cul3, Cd74, Dnajc15, Glul, Per1, Kgd4, Gdi2, Krt7, Rufy1, Btf3, Rnaset2, Rps17, Kcna2, Igfbp5, Yrdc, Snx5, Bud31, Col6a3, Lsm14a, Rpl10a, Mrpl53, Ctla2a, Timm8a1, Entpd4,
Cx3cl1, Txn1, Rps10, LOC685548, Wls, Gmfg, Lyz2, Ran, Ibsp, Chchd3, Psma2, Rpl13a, Med21, Ces1c, Nat8f3, Rab5if, Park7, Aif1, Ankrd37, Spon1, Ctss, Glyatl2, Zc3h15-ps3, Ogfrl1, Anxa1,
Vmp1, Ncbp1, Actr10, Urod, Psma5, Hao2, Mrpl30, Pgcka1, S100a4, Plac8, Fmc1, C1qb, Capg, Txnip, Tmem134, Bri3, Rpl29, C1qc, Tgoln2, Lactb2, Bdh2, Hmgn3, Tmem14c, Psma6, LOC302085,
Cops4, Ube2b, Ube2z, Atp5mc3, Smim7, Pxmp4, Psme1, Ciao2a, Tmt1a, Herpud1, Anapc11, Cldn3, Ripk4, Rps15, Galnt11, Umod, Xpo1, Ctsh, Sod2, Hnrnpk, Actl6a, Brk1, Spsb1, Hnmt, Stard10,
Psmb4, Klf9, LOC494529, Epcam, Glod5, Tmed10, Emc10, Rbp1, Tmem147, Rps11, Ankrd13c, Laptm4b, Vps25, Txndc12, Gnpnat1, Pyroxd2, Fbxw5, Tacr1, Ltap1, Dusp11, Sephs2, Rps8, Ccl6, Adora3, Tmem256,
Diaph1, Gadd45a, Tyrobp, C5h1orf210, Eif2s2, Hsbp1, Mob4, Cisd1, Tmem252, Use1, Rsl1d1, Tob2, Gpx3, Spp1, Naxd, Timm10, Dcn, Ren, Akr1b1, Pabir1, Esd, Rin2, Hdip1, Fmo3, Pcbp4,
Prdx2, Tmem50a, Tmem204, Ldhal1, Washc3, Osgin1, Slco1a8, Psme2, Slpi, Lamtor2, Mxd4, Cstb, Tns1, Ndufb5, Sertad1, Dnpep, Prdx1, LOC103690178, Rpl21, Kmo, C18h18orf32, Brox, Pfdn5, Nubp1, HIST1H4B,
Fbln5, Rpl12, Cox7b, Ndufs2, Macroh2a1, Zfp36l2, Nr2f2, Ugdh, C1galt1c1, Snrnp27, Plpp3, Pop5, Tmem150a, Hspa5, Rps6, Mrps5, Dph3, Nfe2l2, Cltrn, S100a16, Sostdc1, Fxyd2, Calml4, Cggbp1, Hypk,
Selenoh, Ipmk, Ifngr1, Hikeshi, Pnp, Selenof, Popdc2, Ndel1, Pts, Rpl32, Ndufb8, Trappc5, Ammecr1l, Gstp1, Vim, Hspe1, Hspa8, Arl6ip5, Dcxr, Trappc2l, Nudt7, Pmpca, RGD1561181, Gclc, Hmgb1,
Fibp, Rps5, Eef1b2, Rnf7, Mrps33, Atp5mf, Atp2b1, Acsl4, Plpbp, Bola1, Pfdn1, Secisbp2l, Rack1, Plpp2, Atp5mc2, Rnls, B3GNT1, RT1-Da, Mrps7, Selenow, Rps20, Uqcrh, Tmem205, Mgp, C1qa,
Pacc1, C17h6orf62-ps1, Tbca, Sh3bgrl3, Mrps35, Mif, Akr7a3, Hopx, Ubl3, Memo1, Acaa2, Atp6v0b, Vdac3, Trappc2, LOC100910973, RT1-DMb, Rpl23, Fgf9, Osbpl9, Tarbp2

Down-regulated or lower (305):
Aifm1, Slc3a2, Acat1, Spp2, Dao, Marchf6, Wsb2, Slc4a4, Slc66a2, Ndufb10, Sdcbp, Copz1, Dlat, Sparcl1, Gprc5c, Triobp, Mrps25, Slc7a7, Nsmce2, Bkgd, Fem1b, Agxt2, Nr1h3, Dync1li2, Calb1,
Trim28, Aspa, Atp1b1, Kmt5a, Ppp2ca, Ip6k1, Chmp6, Anapc15, Ezr, Me1, Ephx1, Ddx27, Proc, Hddc3, Ddit4l, Nudt4, G6pc1, Kat2b, Lypla1, Zfp36l1, Dpp4, Igsf11, Trpc4ap, Pgk1, Ubqln1,
Sdhb, Ppp1cc, Slc7a12, Xylb, Mrps16, Acsl3, Mvk, Sumo3, Tpt1, Bsg, Prph, Hbs1l, Pgam1, Dnaaf9, Swi5, Hipk1, Cyp4a8, Mdh2, Rmnd5a, Smpd1, Cox18, Ahcy, Hsd11b2, Acp5, C1qbp,
Tardbp, Clpx, Mtarc2, Clcc1, Gar1, Atp5po, Septin9, Gtpbp2, Gpm6a, Srsf5, Nlrp6, Mgst1, Dram2, Pnrc2, Vdac2, Bpnt1, Pdia3, Mat2b, Chd1l, Abca2, Gatm, Timm21, Lamtor1, Haao, Ccdc47,
Eef2, Mbd3, Atp6v1a, Rpl6, Higd2a, Acss2, Cyb5a, Acta2, Kifbp, Dek, Gfm1, Ppa1, Aldh6a1, Gusb, Ccn2, Uqcrc2, Tubb5, Sorbs1, Slc16a1, Hadhb, Sc5d, Arid2, Clk2, Psmb7, Inmt,
Pttg1ip, Lrp2, Ap3m1, Anp32e, Ctbp1, Snrpel1, Kdelr1, Prc1, G0s2, Nipsnap1, Ssna1, Rela, Fads1, Lamp1, Slc29a3, Ccni, Abhd14b, Isoc2b, Abhd14a, Mrps12, Slc3a1, Fbp1, Scrn2, Tmbim6, Pxmp2,
Dpp7, Crat, Pcca, Necap1, Usf2, Rnf5, Ldha, Cyp2e1, Khk, Erp29, Pccb, Tpcn1, Ephx2, Crym, Samm50, Tnip1, Coa5, Atp6v1c1, Furin, Pck1, Wdr83os, Pdzk1ip1, Mpnd, Alas2, Akr1a1,
Slc37a4, Atp5f1c, Fth1, Glb1, Rrp1, Pgrmc1, Aspg, Dmgdh, Ola1, Ndufs7, Ethe1, Psat1, Atp5f1d, Wbp2, Serp1, Mpc1, Cbs, Sarnp, Slc38a3, Echs1, Slc22a2, Gk, Clybl, Fh, Sod1,
Suclg1, Mgat4b, Egf, Sert1, Picalm, Ywhah, Coq7, Btf3l4, Tuba1b, Ndrg1, Ndufa3, Neurl2, Coq2, RGD1565157, Acsm2, Ptgds, Cubn, Cela1, Sdhd, Pah, Cpq, Cycs, Mdh1, Mrfap1, Smad5,
Dus1l, Tcp1, Msmo1, Nek7, Hmgn1, Ca2, Rraga, Bcas2, Oxa1l, Tff3, Degs1, UGT1A6, Copb2, Fmo1, Immt, Cox17, Slc19a1, Rfc1, Gc, Prkar2a, Plau, Golga7, Prelid1, Nlgn2, Psma4,
Sult1a1, Abhd17c, Tubb4b, Psph, Cmpk1, Stmn1, Ccs, Ddc, Rida, Echdc2, Apcs, Defb1, Abcf1, Eif4g2, Lrpap1, Mrps31, Plcg1, Id3, RGD1564906, Rb1, Cox5a, Cs, Gsta2, Glrx3, LOC690109,
Acy1, Tsc22d1, Slc25a3, Slc38a2, Micos10, Bckdhb, Trappc6a, Atp6ap2, Grhpr, Tm9sf2, Dstn, Fahd1, Acox1, Cxcl12, Ndufaf8, Sptbn1, Slc25a4, Adi1, Selenop, Ldhb, Atp5f1a, Atp5mc1, PTHR1, Cd63, Bckdk,
Atad1, Thnsl2, Ctsl, C13h1orf116, Hpcal1

Gene list: Ramipril-1500 mg/kg in CMC-Rat-Kidney-1d
